Organism: Homo sapiens
Source: Enrichr library LINCS L1000 Chem Pert
Set type: genes differentially expressed after treatment with a drug or compound
Resource: https://clue.io/

Up-regulated or higher (56):
- KCNMA1 (potassium calcium-activated channel subfamily M alpha 1)
- ADRA1A (adrenoceptor alpha 1A)
- JPT2 (Jupiter microtubule associated homolog 2)
- ATRAID (all-trans retinoic acid induced differentiation factor)
- DIAPH2-AS1 (DIAPH2 antisense RNA 1)
- EHD2 (EH domain containing 2)
- EFCAB11 (EF-hand calcium binding domain 11)
- ATP2A3 (ATPase sarcoplasmic/endoplasmic reticulum Ca2+ transporting 3)
- RFPL2 (ret finger protein like 2)
- MFNG (MFNG O-fucosylpeptide 3-beta-N-acetylglucosaminyltransferase)
- GOLGA1 (golgin A1)
- ABR (ABR activator of RhoGEF and GTPase)
- SLC3A2 (solute carrier family 3 member 2)
- KHSRP (KH-type splicing regulatory protein)
- CACYBP (calcyclin binding protein)
- DNAH3 (dynein axonemal heavy chain 3)
- PLXNA1 (plexin A1)
- PLSCR2 (phospholipid scramblase 2)
- PPP2R5B (protein phosphatase 2 regulatory subunit B'beta)
- CDHR1 (cadherin related family member 1)
- EP400 (E1A binding protein p400)
- EPHX2 (epoxide hydrolase 2)
- TRIM13 (tripartite motif containing 13)
- NAXD (NAD(P)HX dehydratase)
- ECD (ecdysoneless cell cycle regulator)
- ZNF132 (zinc finger protein 132)
- NEU2 (neuraminidase 2)
- ATXN2L (ataxin 2 like)
- CRISP3 (cysteine rich secretory protein 3)
- SLC29A1 (solute carrier family 29 member 1 (Augustine blood group))
- C1QA (complement C1q A chain)
- SPINK2 (serine peptidase inhibitor Kazal type 2)
- RAB27A (RAB27A, member RAS oncogene family)
- BATF (basic leucine zipper ATF-like transcription factor)
- SMC1A (structural maintenance of chromosomes 1A)
- DNTTIP2 (deoxynucleotidyltransferase terminal interacting protein 2)
- CHRDL1 (chordin like 1)
- CACNG4 (calcium voltage-gated channel auxiliary subunit gamma 4)
- AAGAB (alpha and gamma adaptin binding protein)
- CD63 (CD63 molecule)
- CLPX (caseinolytic mitochondrial matrix peptidase chaperone subunit X)
- SSTR3 (somatostatin receptor 3)
- RPL18 (ribosomal protein L18)
- PSMC6 (proteasome 26S subunit, ATPase 6)
- GNB5 (G protein subunit beta 5)
- RFX1 (regulatory factor X1)
- EPAS1 (endothelial PAS domain protein 1)
- DSG2 (desmoglein 2)
- KLHL20 (kelch like family member 20)
- DOCK6 (dedicator of cytokinesis 6)
- SIKE1 (suppressor of IKBKE 1)
- GMNN (geminin DNA replication inhibitor)
- STX1A (syntaxin 1A)
- ACO2 (aconitase 2)
- AAK1 (AP2 associated kinase 1)
- CLCN7 (Cl-/H+ antiporter 7)

Down-regulated or lower (25):
- CFAP68 (cilia and flagella associated protein 68)
- PDIA6 (protein disulfide isomerase family A member 6)
- BTC (betacellulin)
- COCH (cochlin)
- AOX1 (aldehyde oxidase 1)
- CACNA1I (calcium voltage-gated channel subunit alpha1 I)
- CALU (calumenin)
- IGFBP2 (insulin like growth factor binding protein 2)
- ALDH3B1 (aldehyde dehydrogenase 3 family member B1)
- CAT (catalase)
- CD320 (CD320 molecule)
- AGL (amylo-alpha-1,6-glucosidase and 4-alpha-glucanotransferase)
- BMAL1 (basic helix-loop-helix ARNT like 1)
- PTPRK (protein tyrosine phosphatase receptor type K)
- NR3C1 (nuclear receptor subfamily 3 group C member 1)
- CASP1 (caspase 1)
- BMP1 (bone morphogenetic protein 1)
- HOOK1 (hook microtubule tethering protein 1)
- EPHA3 (EPH receptor A3)
- DDX19A (DEAD-box helicase 19A)
- IGFBP1 (insulin like growth factor binding protein 1)
- NOX4 (NADPH oxidase 4)
- CCDC92 (coiled-coil domain containing 92)
- ERAP1 (endoplasmic reticulum aminopeptidase 1)
- BTBD7 (BTB domain containing 7)

Gene set: CPC016 HEPG2 6H-n-benzylnaltrindole hydrochloride-10.0
